Organism: Homo sapiens
Source: Enrichr library LINCS L1000 Chem Pert
Set type: genes differentially expressed after treatment with a drug or compound
Resource: https://clue.io/

Up-regulated or higher (104):
NR2F6, PKLR, ST3GAL6, KRIT1, NAV2, PRPH, OPRM1, H2AZ1, LMX1B, ZWINT, TSR3, RAB2A, TMT1A, LAMA1, ATP5F1D, PCLAF, RARB, ID4, PNLIPRP2, KAZALD1, PTMA, BNIP3L, LMAN1, NRP1, IL16,
APOA1, PPFIBP2, HUNK, FRMD4A, LAMB4, YME1L1, RBMS1, PRLR, CELF2, SLC26A1, NR3C2, RREB1, TJP1, ZWILCH, NPAS1, WSB2, IQGAP1, MBNL1, NRXN2, FAM234B, MACF1, CDC45, LHCGR, PGRMC1, BEX4,
ITGB3, FERMT2, NRXN3, MFNG, EPS8, CDK16, COX7A2, LILRA2, MLNR, MAPKBP1, ATP8B2, NR2E3, ITGA2B, NR3C1, HUS1, LDLRAP1, HSPG2, ADCY9, IFT122, POGLUT2, NPBWR2, SYNRG, TBC1D1, CLIP1, PPIA,
LONP2, CTNNAL1, MPP3, ITGB5, NR4A2, CWH43, WNT7A, PHC1, MIS18A, LYST, PRPF18, CLCNKB, ADRA1A, TEAD3, IDUA, ABHD4, PSG1, UBAP2L, EHD2, PMP22, IGSF3, DECR2, WASHC3, PLXNB2, LILRB3,
AK2, L1CAM, IL12A, REEP4

Down-regulated or lower (134):
- APPBP2 (amyloid beta precursor protein binding protein 2)
- CFLAR (CASP8 and FADD like apoptosis regulator)
- CYLD (CYLD lysine 63 deubiquitinase)
- CCR9 (C-C motif chemokine receptor 9)
- ABCA5 (ATP binding cassette subfamily A member 5)
- CYP4B1 (cytochrome P450 family 4 subfamily B member 1)
- CHD7 (chromodomain helicase DNA binding protein 7)
- HSPB1 (heat shock protein family B (small) member 1)
- AOX1 (aldehyde oxidase 1)
- PPP1R17 (protein phosphatase 1 regulatory subunit 17)
- MUC1 (mucin 1, cell surface associated)
- ANXA11 (annexin A11)
- CD59 (CD59 molecule (CD59 blood group))
- FAM13A (family with sequence similarity 13 member A)
- FFAR2 (free fatty acid receptor 2)
- HOMER2 (homer scaffold protein 2)
- ATP6V1D (ATPase H+ transporting V1 subunit D)
- ADAMTS2 (ADAM metallopeptidase with thrombospondin type 1 motif 2)
- DOK4 (docking protein 4)
- MAMLD1 (mastermind like domain containing 1)
- ATP1A1 (ATPase Na+/K+ transporting subunit alpha 1)
- DDIT4 (DNA damage inducible transcript 4)
- CCDC25 (coiled-coil domain containing 25)
- GTSE1 (G2 and S-phase expressed 1)
- ADM (adrenomedullin)
- ACHE (acetylcholinesterase (Yt blood group))
- GNL3LP1 (G protein nucleolar 3 like pseudogene 1)
- EML3 (EMAP like 3)
- HLTF (helicase like transcription factor)
- GTF2E2 (general transcription factor IIE subunit 2)
- DDX19A (DEAD-box helicase 19A)
- ADRB3 (adrenoceptor beta 3)
- WNT6 (Wnt family member 6)
- CARMIL1 (capping protein regulator and myosin 1 linker 1)
- CACNG4 (calcium voltage-gated channel auxiliary subunit gamma 4)
- LYRM1 (LYR motif containing 1)
- CD28 (CD28 molecule)
- FUBP1 (far upstream element binding protein 1)
- AICDA (activation induced cytidine deaminase)
- PRR7 (proline rich 7, synaptic)
- BRD4 (bromodomain containing 4)
- JPT2 (Jupiter microtubule associated homolog 2)
- APOC2 (apolipoprotein C2)
- CNDP2 (carnosine dipeptidase 2)
- AP3S2 (adaptor related protein complex 3 subunit sigma 2)
- KLHL21 (kelch like family member 21)
- CYP17A1 (cytochrome P450 family 17 subfamily A member 1)
- CDC40 (cell division cycle 40)
- ARID4B (AT-rich interaction domain 4B)
- AP1M2 (adaptor related protein complex 1 subunit mu 2)
- PPP1R14B (protein phosphatase 1 regulatory inhibitor subunit 14B)
- BCAT2 (branched chain amino acid transaminase 2)
- TERF2IP (TERF2 interacting protein)
- COPZ2 (coat protein complex I subunit zeta 2)
- BABAM2 (BRISC and BRCA1 A complex member 2)
- ATP2C1 (ATPase secretory pathway Ca2+ transporting 1)
- GULP1 (GULP PTB domain containing engulfment adaptor 1)
- PPARG (peroxisome proliferator activated receptor gamma)
- FOXO4 (forkhead box O4)
- BLNK (B cell linker)
- ARHGAP25 (Rho GTPase activating protein 25)
- SDHB (succinate dehydrogenase complex iron sulfur subunit B)
- EXO5 (exonuclease 5)
- CCHCR1 (coiled-coil alpha-helical rod protein 1)
- CELSR1 (cadherin EGF LAG seven-pass G-type receptor 1)
- CALM1 (calmodulin 1)
- SPAG7 (sperm associated antigen 7)
- ATP13A3 (ATPase 13A3)
- CCKAR (cholecystokinin A receptor)
- PHKG2 (phosphorylase kinase catalytic subunit gamma 2)
- AASS (aminoadipate-semialdehyde synthase)
- RAC2 (Rac family small GTPase 2)
- SLC30A10 (solute carrier family 30 member 10)
- ZMIZ1 (zinc finger MIZ-type containing 1)
- CEP131 (centrosomal protein 131)
- TSPAN3 (tetraspanin 3)
- CORIN (corin, serine peptidase)
- GET1 (guided entry of tail-anchored proteins factor 1)
- GM2A (ganglioside GM2 activator)
- SLC38A6 (solute carrier family 38 member 6)
- MELK (maternal embryonic leucine zipper kinase)
- ABHD5 (abhydrolase domain containing 5, lysophosphatidic acid acyltransferase)
- BLOC1S1 (biogenesis of lysosomal organelles complex 1 subunit 1)
- ALDOB (aldolase, fructose-bisphosphate B)
- HEATR1 (HEAT repeat containing 1)
- NPR2 (natriuretic peptide receptor 2)
- XBP1 (X-box binding protein 1)
- AIMP2 (aminoacyl tRNA synthetase complex interacting multifunctional protein 2)
- BGN (biglycan)
- ATF7IP (activating transcription factor 7 interacting protein)
- HEBP1 (heme binding protein 1)
- DCAF8 (DDB1 and CUL4 associated factor 8)
- CHI3L1 (chitinase 3 like 1)
- STK25 (serine/threonine kinase 25)
- ATP8B4 (ATPase phospholipid transporting 8B4 (putative))
- PTPRF (protein tyrosine phosphatase receptor type F)
- RBM12B (RNA binding motif protein 12B)
- HLF (HLF transcription factor, PAR bZIP family member)
- ANK3 (ankyrin 3)
- NCK2 (NCK adaptor protein 2)
- DPH2 (diphthamide biosynthesis 2)
- GLP2R (glucagon like peptide 2 receptor)
- NOSIP (nitric oxide synthase interacting protein)
- CAPRIN1 (cell cycle associated protein 1)
- FBXL12 (F-box and leucine rich repeat protein 12)
- HLA-DMA (major histocompatibility complex, class II, DM alpha)
- NUP62 (nucleoporin 62)
- ARID1A (AT-rich interaction domain 1A)
- FDFT1 (farnesyl-diphosphate farnesyltransferase 1)
- SKIC2 (SKI2 subunit of superkiller complex)
- AP3D1 (adaptor related protein complex 3 subunit delta 1)
- MYDGF (myeloid derived growth factor)
- CACNG5 (calcium voltage-gated channel auxiliary subunit gamma 5)
- SMNDC1 (survival motor neuron domain containing 1)
- BCR (BCR activator of RhoGEF and GTPase)
- B3GALT1 (beta-1,3-galactosyltransferase 1)
- CENPC (centromere protein C)
- CLEC4M (C-type lectin domain family 4 member M)
- SH3BP5 (SH3 domain binding protein 5)
- CEP97 (centrosomal protein 97)
- AGK (acylglycerol kinase)
- FPGT (fucose-1-phosphate guanylyltransferase)
- AVPR1A (arginine vasopressin receptor 1A)
- GNA11 (G protein subunit alpha 11)
- GINS4 (GINS complex subunit 4)
- BECN1 (beclin 1)
- CHAT (choline O-acetyltransferase)
- DRD1 (dopamine receptor D1)
- APBA1 (amyloid beta precursor protein binding family A member 1)
- ALDH4A1 (aldehyde dehydrogenase 4 family member A1)
- IQGAP1 (IQ motif containing GTPase activating protein 1)
- TWF2 (twinfilin actin binding protein 2)
- ASGR2 (asialoglycoprotein receptor 2)
- CYP4F11 (cytochrome P450 family 4 subfamily F member 11)

Gene set: CPC004 HA1E 6H-sb 218078-10.0
